Set: CPC004 A375 6H-penicillin g potassium-10.0
Species: Homo sapiens
Database: Enrichr library LINCS L1000 Chem Pert
Set type: genes differentially expressed after treatment with a drug or compound
Resource: https://clue.io/

Up-regulated or higher (42):
ABAT, ABCA1, ABHD6, ADIPOR1, ANKRA2, ASB4, ATPAF2, BCL10, BRF2, CALU, CAT, CDHR1, CDK1, CDV3, CELSR1, CENPS, COG7, COL10A1, DCTN1, DSG2, DUSP7, ECPAS, ELOVL5, ETF1, FBP2,
FERMT2, FOXM1, GBA3, GPR135, IGF2BP2, ITSN1, KIAA0319L, LARP4, MACIR, NFATC3, NPR2, PLA2G2E, PLCE1, TEAD3, TP53BP2, UTP25, VAT1

Down-regulated or lower (89):
- CCDC91 (coiled-coil domain containing 91)
- GAR1 (GAR1 ribonucleoprotein)
- KLHL26 (kelch like family member 26)
- WNT7A (Wnt family member 7A)
- ZNF492 (zinc finger protein 492)
- PRB1 (proline rich protein BstNI subfamily 1)
- GGCX (gamma-glutamyl carboxylase)
- NNT (nicotinamide nucleotide transhydrogenase)
- CCPG1 (cell cycle progression 1)
- APBA1 (amyloid beta precursor protein binding family A member 1)
- ADD3 (adducin 3)
- GMNN (geminin DNA replication inhibitor)
- DMWD (DM1 locus, WD repeat containing)
- HDC (histidine decarboxylase)
- SESN1 (sestrin 1)
- ARFIP1 (ARF interacting protein 1)
- HLF (HLF transcription factor, PAR bZIP family member)
- CASP1 (caspase 1)
- PKLR (pyruvate kinase L/R)
- AGXT (alanine--glyoxylate aminotransferase)
- AFF1 (ALF transcription elongation factor 1)
- CLDN15 (claudin 15)
- TANC2 (tetratricopeptide repeat, ankyrin repeat and coiled-coil containing 2)
- HSPH1 (heat shock protein family H (Hsp110) member 1)
- HOXA6 (homeobox A6)
- EZH2 (enhancer of zeste 2 polycomb repressive complex 2 subunit)
- CCDC22 (CCC complex scaffolding subunit CCDC22)
- XPNPEP2 (X-prolyl aminopeptidase 2)
- IL1R1 (interleukin 1 receptor type 1)
- BSPRY (B-box and SPRY domain containing)
- BMP10 (bone morphogenetic protein 10)
- FAT1 (FAT atypical cadherin 1)
- DSCR4 (Down syndrome critical region 4)
- CFLAR (CASP8 and FADD like apoptosis regulator)
- HPCAL4 (hippocalcin like 4)
- ITGB6 (integrin subunit beta 6)
- DCHS2 (dachsous cadherin-related 2)
- CUL5 (cullin 5)
- ATAD2 (ATPase family AAA domain containing 2)
- ITGB3 (integrin subunit beta 3)
- C1orf35 (chromosome 1 open reading frame 35)
- NRG1 (neuregulin 1)
- NARS1 (asparaginyl-tRNA synthetase 1)
- BABAM2 (BRISC and BRCA1 A complex member 2)
- ARIH1 (ariadne RBR E3 ubiquitin protein ligase 1)
- LILRB3 (leukocyte immunoglobulin like receptor B3)
- IFI44L (interferon induced protein 44 like)
- DMP1 (dentin matrix acidic phosphoprotein 1)
- CNOT3 (CCR4-NOT transcription complex subunit 3)
- PDIA6 (protein disulfide isomerase family A member 6)
- CYSLTR2 (cysteinyl leukotriene receptor 2)
- AGPAT2 (1-acylglycerol-3-phosphate O-acyltransferase 2)
- CD7 (CD7 molecule)
- DDX19A (DEAD-box helicase 19A)
- ING1 (inhibitor of growth family member 1)
- DLEC1 (DLEC1 cilia and flagella associated protein)
- CENPE (centromere protein E)
- XK (X-linked Kx blood group antigen, Kell and VPS13A binding protein)
- SULT1E1 (sulfotransferase family 1E member 1)
- SKP1 (S-phase kinase associated protein 1)
- IGFBP2 (insulin like growth factor binding protein 2)
- NFE2L2 (NFE2 like bZIP transcription factor 2)
- AKAP13 (A-kinase anchoring protein 13)
- INF2 (inverted formin 2)
- KDM4B (lysine demethylase 4B)
- LPCAT4 (lysophosphatidylcholine acyltransferase 4)
- TM9SF1 (transmembrane 9 superfamily member 1)
- RFC5 (replication factor C subunit 5)
- WSB2 (WD repeat and SOCS box containing 2)
- IL17RC (interleukin 17 receptor C)
- BBIP1 (BBSome interacting protein 1)
- PSMB10 (proteasome 20S subunit beta 10)
- ANO10 (anoctamin 10)
- CPN2 (carboxypeptidase N subunit 2)
- KRT16 (keratin 16)
- CASK (calcium/calmodulin dependent serine protein kinase)
- EPOR (erythropoietin receptor)
- DDX31 (DEAD-box helicase 31)
- PRKCI (protein kinase C iota)
- PTPRJ (protein tyrosine phosphatase receptor type J)
- IGFBP1 (insulin like growth factor binding protein 1)
- RREB1 (ras responsive element binding protein 1)
- SLC14A2 (solute carrier family 14 member 2)
- KRT31 (keratin 31)
- CNOT8 (CCR4-NOT transcription complex subunit 8)
- NPY4R (neuropeptide Y receptor Y4)
- KIF14 (kinesin family member 14)
- ITGB5 (integrin subunit beta 5)
- ZNF132 (zinc finger protein 132)
